Organism: Homo sapiens
Source: Enrichr library L1000 Kinase and GPCR Perturbations
Set type: genes differentially expressed after knockdown, knockout, mutation or overexpression of the named gene
Resource: https://clue.io/

Up-regulated or higher (300):
ABCA11P ABCC9 ADARB2 ADCYAP1R1 ADGRB3 ADRA1A AKAP6 AKT2 ALX3 AMH ANGEL1 AP4E1 APC ARL4D ASB4 ASIP ASMT ATAT1 ATG12 AVPR1A AVPR2 B3GALT2 B3GAT3 B4GALT7 BAZ2A
BBS9 BCORL1 BRWD1 BTN2A1 BTN2A2 C19orf73 C1orf50 C2orf42 CA7 CACNA1I CADM4 CC2D1A CDADC1 CDH20 CDK5R1 CEACAM21 CFAP410 CHD4 CHRNA10 CHRNB4 CIRSR CROCCP3 CSHL1 CSNK1G1 CUL7
DCAF13 DCAF4 DCAKD DGCR6L DHX34 DKFZP434C153 DMWD DOCK10 DOP1A DRD2 DST DTX3 DYRK1B EDN2 EFR3B ELAC1 ENTREP2 EPHA7 EPM2A ERAP1 ERC1 ERC2-IT1 EZH1 F2RL2 FAM182A
FAM182B FGF22 FLT3LG FSHB FUT9 GAB1 GATA3 GDF11 GDNF GGTLC2 GON4L GPR68 GPR75 GPR85 GRIA4 GRIP1 GRM5 GUCY1A2 GUCY1B2 H2BC15 H4C7 H6PD HABP4 HAP1 HCRTR1
HEATR6 HEXA HINFP HLA-DOA HS6ST1 HSD17B1 HSF2 HTR7 ID2B IDUA IFNA21 IGF2-AS IGSF9B IKZF4 INE1 INHA INTS1 KCNA4 KCND2 KCND3 KCNH4 KCNIP2 KCNQ3 KDM5A KDM5B
KIAA0408 KLHL35 KLRC4 KPNA5 KSR1 L3MBTL1 LARGE1 LCOR LGALS13 LIG4 LILRP2 LMBR1L LOC100093698 LOC100287590 LOC100294145 LOC145678 LOC157562 LOC257152 LOC729164 LRIT1 MAGEB3 MAP3K7 MAU2 MBTD1 MBTPS1
MC3R MCF2 MCF2L2 MED18 MGAT3 MGAT4C MINDY2 MIP MIR600HG MON2 MROH9 MTRF1L MXD4 MYEF2 MYF5 MYL6 MYO9A N4BP2L1 NACA4P NCOA3 NFX1 NHLH1 NIPAL3 NOP14-AS1 NOVA2
NPAP1 NPAS3 NPHP4 OPN1SW OR10J1 OR12D2 OR1D2 OR1F2P OR2F2 OR2H2 OR3A2 OR7A17 OTOF PAPOLG PCDH11Y PCDHA5 PCDHGC3 PDE5A PFKL PIP4K2B PLSCR2 PNLIPRP2 POFUT2 POU3F3 PPIL6
PPP4R4 PPY2P PRAF2 PRDM13 PRDM9 PRKAR1B PRKCG PSMB10 PTPN21 PWAR5 RAB40A RANBP17 RB1 RECK RING1 RPL7 RPS19 RS1 RUNX2 RXRB RXRG S1PR2 SARDH SENP6 SERGEF
SGCD SH2D3A SIKE1 SIRT3 SIRT4 SLC17A5 SLIT1 SMC5 SMIM14 SNX1 SOX30 SPACA1 SPAG11A SPIDR SPOCK3 SPPL2B SPTLC2 SSBP2 STAMBPL1 STMN3 SUGP1 SYCE1L TACR1 TAP2 TAS2R13
TBC1D30 TBX10 TCL6 TEF TF THAP9 THRA TINF2 TLL2 TM2D1 TMEM143 TMEM8B TMLHE TMOD2 TMPRSS15 TMPRSS5 TOM1L2 TPPP TRAPPC13 TRIM23 TRIM62 TRPC3 TRPC5 VHL VPS13B
VPS53 WDR48 WNT2B WRNIP1 XCR1 YIPF2 ZBTB22 ZER1 ZFHX2 ZFP36L1 ZMIZ2 ZMYM6 ZNF148 ZNF154 ZNF224 ZNF287 ZNF493 ZNF518A ZNF549 ZNF606 ZNF667 ZNF696 ZNF75D ZNF839 ZSCAN32

Down-regulated or lower (300):
SLC3A2, RPL41, TTLL5, PTPRR, TREX1, GTSE1, INKA2, GCGR, VENTX, FAM76A, RPL32, BTNL2, TTC27, NFKBIB, RPL30, TPSG1, TXNRD2, FBXO41, VENTXP1, ACO2, ABCB8, EPHB2, RPS6KA4, GPR4, RPS24,
PSMD11, P2RX2, BCL2L10, ANGPT4, PHLDB1, DRICH1, RBM19, TMEM209, PUS1, SLC38A7, MYCNOS, HR44, SPINT3, DNAJC8, YIF1B, ANXA2, DPH2, IKBKG, FOXL1, KRTAP5-9, KLHL22, NEURL1, CARD10, NOL12, LHX5,
AZGP1P1, SLC66A1, RITA1, PKD2L1, FARS2, LGI2, PTCD1, CNOT9, CABYR, NPHP1, NDUFA6, HYAL4, CRHR2, PRDM16, RNF126P1, TTLL4, NECTIN1, CRTAP, CCNH, PARVB, RPL9, COASY, AARS1, HTR1D, NCAPH2,
OR5I1, METTL13, SCLY, RPS14, PLCB2, LOC100129648, FANCA, ENOPH1, ALOXE3, CENPM, TMEM94, ZNF174, ANP32CP, UBC, RBM12B-AS1, CHAF1B, SLC25A17, MAPK11, SMYD5, RPL7A, KRT83, ATG10, MTMR8, LINC01565, COX10,
NUP54, CRYBA1, GLRA1, TMCO1, NCKIPSD, POLDIP3, CASR, GLP2R, PFKFB4, ATAD5, CLSPN, NUP93, WDR62, HR, RPLP0, GRM1, KRT36, HCN4, LOC400084, ARK2N, FOXC2, RTL10, ZFP64, MYO19, RUNX1,
RPS4X, PYGO1, DSCC1, HTR5A, FRMD8, FH, DSCR4, PMS2P4, LRAT, PTPRJ, CCT8L2, RCC1L, CLOCK, CLN6, UTF1, MATN4, C1QBP, DDX28, ANK1, SCAMP4, HOXC5, RPL21, CCDC86, FGF6, CHCHD3,
DUS2, NOC4L, MUC8, JPT2, NEU3, ADRA1B, CCL16, TARBP2, HROB, USP49, HAUS7, GRIP2, RECQL4, RPS27, PSMD1, DLD, ATP2B3, ATF6B, MTMR10, GSN-AS1, SIGLEC7, SNRPD3, RPS29, AGK, BTBD7,
SLC35A2, NEIL3, PROP1, PIWIL2, CDC25A, BUB1, TIMELESS, SLC38A1, GABPB1, ELK4, HSD17B10, ARHGEF15, ACSM1, MXD3, CKAP5, TOP3A, TTC22, ADGRE3, POLA1, FEV, HDAC11, SARS2, SQSTM1, SBNO1, HTR3B,
CLCN4, PVT1, IPO9, CAPN10, PFDN1, HTR7P1, ADCY10, TYMS, HTR6, GPR135, TLR6, DELEC1, HOXB9, RPS18, CCHCR1, PCYT1B, RPS10, HKDC1, PCDHGA9, SPIN2A, TBR1, SHPK, LOC730227, GNPDA1, POLQ,
PAICS, CCDC33, AGFG2, DNAH2, TEX264, GINS3, BLVRA, PKD2L2, RPS23, KIF22, MAGEC3, MAST2, CENPO, PIAS2, PPIA, PAGR1, CDC25C, LIM2, ZSCAN2, CFL1, FOXRED2, PPBPP2, SLC66A3, POU6F1, PFAS,
LDHAL6B, GPR31, UQCR10, DIO3, KRT84, RDH8, NUFIP1, MAGOH2P, FGD1, IGHG1, FSHR, LILRA1, TTLL12, AAMP, NCLN, RPH3A, RGR, CHST4, HGH1, NAGA, TAS2R7, AOC2, LIMK1, PLA2G3, HJURP,
KRTAP1-3, RHBDD3, POLR3F, MRPL19, RPS15A, PLK4, FAM120C, EEF1A1, ATP6V0B, CABIN1, LFNG, VDAC3, DNAJC11, KRT35, NUP50, DOCK5, PDE12, BIRC5, KCNC4, ZNF212, RAD51, TRIM14, IARS2, CHAF1A, CPSF6

Set: FYN knockdown 96h A375
